Set: CRCGN015_HEPG2_48H:D23
Species: Homo sapiens
Database: Harmonizome dataset Carcinogenome Chemical Perturbation Carcinogenicity Signatures
Description: n,n-dimethyl-n'-[3-(trifluoromethyl)phenyl]urea 32.18 um perturbation at 48 h in HEPG2 (Carcinogenome)
Set type: small molecule perturbation
Association: gene-small molecule perturbation associations by differential expression of gene following small molecule perturbation
Measurement: gene expression by L1000 assay

Increased expression (5):
BAD SPAG4 CNPY3 CHMP6 COQ8A

Decreased expression (12):
- COG7 (component of oligomeric golgi complex 7)
- BIRC2 (baculoviral IAP repeat containing 2)
- NCK1 (NCK adaptor protein 1)
- VAT1 (vesicle amine transport 1)
- CXADR (CXADR cell adhesion molecule)
- ALDH1A1 (aldehyde dehydrogenase 1 family member A1)
- MT1X (metallothionein 1X)
- NPIPA6 (nuclear pore complex interacting protein family, member A6)
- FLCN (folliculin)
- CCDC30 (coiled-coil domain containing 30)
- CLEC1A (C-type lectin domain family 1 member A)
- TRMT2B (tRNA methyltransferase 2B)
